# LJP006 MCF7 24H-AZD-5438-10

Organism: Homo sapiens
Source: Enrichr library LINCS L1000 Chem Pert
Set type: genes differentially expressed after treatment with a drug or compound
Resource: https://clue.io/

Up-regulated or higher (94):
- ADD3 (adducin 3)
- ADH1B (alcohol dehydrogenase 1B (class I), beta polypeptide)
- AGPAT1 (1-acylglycerol-3-phosphate O-acyltransferase 1)
- ALDH1A3 (aldehyde dehydrogenase 1 family member A3)
- ALDH5A1 (aldehyde dehydrogenase 5 family member A1)
- AMFR (autocrine motility factor receptor)
- ANXA1 (annexin A1)
- ASPH (aspartate beta-hydroxylase)
- ATP2B1 (ATPase plasma membrane Ca2+ transporting 1)
- CCN1 (cellular communication network factor 1)
- CD302 (CD302 molecule)
- CDH3 (cadherin 3)
- CFI (complement factor I)
- CLEC2B (C-type lectin domain family 2 member B)
- CLIC5 (CLIC family member 5)
- COL1A2 (collagen type I alpha 2 chain)
- COL3A1 (collagen type III alpha 1 chain)
- COL6A3 (collagen type VI alpha 3 chain)
- COLEC12 (collectin subfamily member 12)
- CRTAP (cartilage associated protein)
- CSRP2 (cysteine and glycine rich protein 2)
- CSTA (cystatin A)
- CTSO (cathepsin O)
- CYBRD1 (cytochrome b reductase 1)
- DKK3 (dickkopf Wnt signaling pathway inhibitor 3)
- ECM1 (extracellular matrix protein 1)
- EFCAB14 (EF-hand calcium binding domain 14)
- EGFL6 (EGF like domain multiple 6)
- EIF5A (eukaryotic translation initiation factor 5A)
- EMP1 (epithelial membrane protein 1)
- ENOSF1 (enolase superfamily member 1)
- EPHX1 (epoxide hydrolase 1)
- F3 (coagulation factor III, tissue factor)
- FGFR3 (fibroblast growth factor receptor 3)
- FOLR1 (folate receptor alpha)
- FOSB (FosB proto-oncogene, AP-1 transcription factor subunit)
- GAA (alpha glucosidase)
- GBP1 (guanylate binding protein 1)
- GPM6A (glycoprotein M6A)
- GPNMB (glycoprotein nmb)
- GPX1 (glutathione peroxidase 1)
- GSTP1 (glutathione S-transferase pi 1)
- GUK1 (guanylate kinase 1)
- HLA-C (major histocompatibility complex, class I, C)
- HLA-DQA1 (major histocompatibility complex, class II, DQ alpha 1)
- ID4 (inhibitor of DNA binding 4)
- IGFBP7 (insulin like growth factor binding protein 7)
- ITGBL1 (integrin subunit beta like 1)
- LDHB (lactate dehydrogenase B)
- LIMCH1 (LIM and calponin homology domains 1)
- LRRC17 (leucine rich repeat containing 17)
- MAN2B2 (mannosidase alpha class 2B member 2)
- MAOA (monoamine oxidase A)
- MSLN (mesothelin)
- MSN (moesin)
- MXRA7 (matrix remodeling associated 7)
- NMU (neuromedin U)
- NRN1 (neuritin 1)
- NUPR1 (nuclear protein 1, transcriptional regulator)
- PCK1 (phosphoenolpyruvate carboxykinase 1)
- PDZD2 (PDZ domain containing 2)
- PFKM (phosphofructokinase, muscle)
- PLS3 (plastin 3)
- PRAME (PRAME nuclear receptor transcriptional regulator)
- PSMB9 (proteasome 20S subunit beta 9)
- PTGS1 (prostaglandin-endoperoxide synthase 1)
- RABGAP1L (RAB GTPase activating protein 1 like)
- SCD5 (stearoyl-CoA desaturase 5)
- SCP2 (sterol carrier protein 2)
- SCPEP1 (serine carboxypeptidase 1)
- SDC2 (syndecan 2)
- SEL1L3 (SEL1L family member 3)
- SERPINE2 (serpin family E member 2)
- SERPINF1 (serpin family F member 1)
- SGCB (sarcoglycan beta)
- SKP1 (S-phase kinase associated protein 1)
- SLC6A8 (solute carrier family 6 member 8)
- SMYD3 (SET and MYND domain containing 3)
- SPARC (secreted protein acidic and cysteine rich)
- STC1 (stanniocalcin 1)
- STEAP1 (STEAP family member 1)
- TBC1D9B (TBC1 domain family member 9B)
- TCFL5 (transcription factor like 5)
- TFPI (tissue factor pathway inhibitor)
- TIMP3 (TIMP metallopeptidase inhibitor 3)
- TPMT (thiopurine S-methyltransferase)
- TPP1 (tripeptidyl peptidase 1)
- TSPAN12 (tetraspanin 12)
- TSPAN7 (tetraspanin 7)
- TTC3 (tetratricopeptide repeat domain 3)
- UQCR11 (ubiquinol-cytochrome c reductase, complex III subunit XI)
- WLS (Wnt ligand secretion mediator)
- WT1 (WT1 transcription factor)
- ZDHHC11 (zDHHC palmitoyltransferase 11)

Down-regulated or lower (65):
- CDC20 (cell division cycle 20)
- TMX4 (thioredoxin related transmembrane protein 4)
- H2AX (H2A.X variant histone)
- JADE2 (jade family PHD finger 2)
- DKK1 (dickkopf Wnt signaling pathway inhibitor 1)
- CYP1B1 (cytochrome P450 family 1 subfamily B member 1)
- RET (ret proto-oncogene)
- UBE2C (ubiquitin conjugating enzyme E2 C)
- GRWD1 (glutamate rich WD repeat containing 1)
- SOX4 (SRY-box transcription factor 4)
- NPY1R (neuropeptide Y receptor Y1)
- S100P (S100 calcium binding protein P)
- GATA3 (GATA binding protein 3)
- TFF1 (trefoil factor 1)
- USP1 (ubiquitin specific peptidase 1)
- POLE2 (DNA polymerase epsilon 2, accessory subunit)
- MYBL1 (MYB proto-oncogene like 1)
- KRT19 (keratin 19)
- DUSP22 (dual specificity phosphatase 22)
- AURKA (aurora kinase A)
- GYG1 (glycogenin 1)
- JCHAIN (joining chain of multimeric IgA and IgM)
- CSTF1 (cleavage stimulation factor subunit 1)
- TES (testin LIM domain protein)
- RAE1 (ribonucleic acid export 1)
- SESN1 (sestrin 1)
- IGFBP4 (insulin like growth factor binding protein 4)
- ARMCX2 (armadillo repeat containing X-linked 2)
- JMJD6 (jumonji domain containing 6, arginine demethylase and lysine hydroxylase)
- KEAP1 (kelch like ECH associated protein 1)
- KRT23 (keratin 23)
- ATP1B1 (ATPase Na+/K+ transporting subunit beta 1)
- HSPA8 (heat shock protein family A (Hsp70) member 8)
- ZFP36L2 (ZFP36 like 2 zinc finger CCCH-type)
- ADO (2-aminoethanethiol dioxygenase)
- TFAP2C (transcription factor AP-2 gamma)
- NRIP1 (nuclear receptor interacting protein 1)
- CDC25A (cell division cycle 25A)
- CALML5 (calmodulin like 5)
- CXCL14 (C-X-C motif chemokine ligand 14)
- LXN (latexin)
- BAMBI (BMP and activin membrane bound inhibitor)
- TACSTD2 (tumor associated calcium signal transducer 2)
- HSPH1 (heat shock protein family H (Hsp110) member 1)
- PCNA (proliferating cell nuclear antigen)
- KRT6B (keratin 6B)
- NUP62 (nucleoporin 62)
- PUF60 (poly(U) binding splicing factor 60)
- KRT14 (keratin 14)
- SERPINA3 (serpin family A member 3)
- XBP1 (X-box binding protein 1)
- SLC38A2 (solute carrier family 38 member 2)
- NET1 (neuroepithelial cell transforming 1)
- GREB1 (growth regulating estrogen receptor binding 1)
- HSPA1A (heat shock protein family A (Hsp70) member 1A)
- SFN (stratifin)
- DNAJB1 (DnaJ heat shock protein family (Hsp40) member B1)
- PCM1 (pericentriolar material 1)
- CCNA2 (cyclin A2)
- ADGRG2 (adhesion G protein-coupled receptor G2)
- WSB1 (WD repeat and SOCS box containing 1)
- PLK1 (polo like kinase 1)
- LTF (lactotransferrin)
- TIMM9 (translocase of inner mitochondrial membrane 9)
- NOL11 (nucleolar protein 11)
